Organism: Homo sapiens
Source: Harmonizome dataset LINCS L1000 CMAP CRISPR Knockout Consensus Signatures
Set type: gene perturbation
Association: gene-gene associations by differential expression of gene A following perturbation of gene B
Measurement: gene expression by L1000 assay

Increased expression (249):
STK10 RPS4Y1 PCNA HOPX HPGD PLA2G2A PUF60 FXYD5 PTGIS SPON1 TMSB15A ADI1 TPBG MCM2 TLCD3A SRSF5 PEG3 SRSF1 EIF5A MCM5 NCAPD2 MYBPC1 LGR5 ICMT ISLR
LYVE1 XYLT1 PDGFRA ID1 UNG ATP8A1 FAM30A MAGEA3 SNRPB LMNB2 SPINK2 PBX1 GOLGA8A MKNK1 MOXD1 CCNB1 H2AX HACL2 MFAP2 CCND2 LPCAT1 TYMS SMAD7 ACTC1 ABHD17A
CASP10 ASF1B LUM CYC1 PRMT1 MAEA CLCA1 CYBA RFC2 GLS MGLL LTBP2 FERMT1 TECR CD81 DHFR CLIC5 GPM6A GPAA1 EIF1AY AGR2 KIF20A UBE2S IL13RA2 KANK2
PDGFD LAT2 BLTP2 SLC26A2 LY6E SERPINE2 PLK1 MCM4 TSPAN8 CD320 OLFM4 CDC20 UGT2B17 F2R RARRES1 HMGCS2 PXDN PCSK1 SCD GAS1 TLE4 SCRIB NFASC DUT CEACAM5
SLIT2 DHCR7 VPS37B ARID4A CD53 SLC27A2 PMVK HMMR CXCL12 CDH17 FEZ1 TMEM259 OAS3 FANCL C7 SLC26A3 CDCA4 GOLPH3 PTBP1 ABCB1 DACH1 LGALS13 LGALS1 MCM6 LAPTM5
BSG LIG1 RUNX3 SOX11 SLC75A1 MAGEA12 DKK2 DAPK1 MTHFD1 KRT7 TSPAN13 MEG3 PKIA TPX2 MFAP4 HELLS EEF1A2 GOLGA8H SEC61A1 NCOA2 FGFBP1 ESPL1 EPRS1 PCLAF RNASEH2A
PRKCB UBR7 MAB21L2 FCGBP LSP1 ADAMTS5 SLN GINS2 FBN1 UBE2M EEF1D IMPDH2 DDX39A FDPS EIF4A1 DEFA5 PIM1 DDR2 HSD17B2 RER1 ABR AP2M1 PLAGL1 ITGB4 COL6A2
CAD MFAP5 FOXG1 NES COLEC12 FABP7 FEN1 DGAT1 KIF18B TGM2 FBLN5 SUV39H1 STK25 LMNB1 CARHSP1 BATF3 MRC2 SMTN CCND1 P4HB BST2 IGFBP5 PRDX1 DDOST U2AF1
PNPLA6 PCGF3 SLC5A6 WDR1 DLST GSTA4 SLC52A2 PGAM1 PDLIM3 HNRNPAB ADAM12 RCAN2 SNRPA RPS6KA1 MEN1 HEPH NKX2-2 IGFBP2 CNR1 ATP10B TK1 SRC KLHL41 MMP2 KIF2C
KCNN4 DES VCP IQGAP2 ISG15 SDF4 GANAB MCM3 ARPP19 PCK1 TUBB4B OIP5 RAPSN PPP1CA NDUFS7 DCN TRIP13 GLB1 PPFIA1 MEOX2 CHST12 CDO1 HNRNPM JAM3

Decreased expression (250):
CD9, G0S2, XIC, NVL, H2AC6, SERPINA1, RGCC, ADM, STC2, IL7R, TACSTD2, LGALS2, LSM5, DDIT3, CXCL8, SCGB2A2, CSTA, BIRC3, OGFRL1, ASNS, ZBTB18, PITX3, VTCN1, DIPK1A, STC1,
ARHGAP29, BAMBI, THBD, PPP1R3C, CXCL9, WFDC2, TSC22D1, SAT1, YPEL5, NIBAN1, HK2, CST1, PTP4A1, POLR2D, KRT5, MXI1, IGF2BP3, VEGFA, EVI2A, H2BC5, SERPINB8, RASGRP1, CLEC4A, CD1E, NFKBIE,
TM4SF1, EGR1, IL13RA1, JAG1, CYP4B1, RIT1, BANK1, LRP2, SLC16A4, DAXX, CNPY3, IDO1, ARG1, S100A12, BPHL, MAOB, IL1RN, ABHD4, BACH1, MMP9, ACOT9, CXCL1, CFD, PPP1R15A, LRRC17,
RCBTB2, MET, PDCD10, SARS1, SRPK1, GNG11, C3orf52, S100A2, ALDH2, H1-2, SCGB1D2, ATXN10, APOA2, PMAIP1, BID, CLEC5A, INHBB, GSTM3, PDZK1, CHAC1, SIX1, HMGA1, REPIN1, ORM1, CDKN1A,
FN1, EAPP, NME5, GADD45A, CLEC7A, CCNH, RCAN1, SLC25A13, COL4A5, H2BC9, STK39, SCGB2A1, AKAP9, SVIL, CD1C, IFRD1, CTSH, FYB1, DMTF1, RGS10, BTG2, DEFB1, DENND1B, SMS, CETN2,
FXYD2, MNAT1, CD1B, CST4, ZNF395, PIK3CB, HSPA1A, PRCP, MRS2, PIGA, PTK2, HAT1, LPXN, CDH1, PEG10, KRT15, PRKCI, PDGFC, AHSG, SNHG32, DEFA4, PRKAR2B, ENAH, FAM149A, BPI,
FERRY3, NUPR1, SRPK2, C5AR1, MNDA, PSMF1, USP3, CXCL11, SMYD2, ISG20, AHR, EEF1E1, FBXO28, LYZ, ME2, SERPINI1, HDAC9, PLK2, MARCKSL1, MAL, CD2, ATP6V0E2, UCP2, TMEM140, MKRN1,
TBC1D9, BIK, ZNF467, NELL1, ELANE, SHROOM2, MID1IP1, DNAJB9, SHTN1, MICAL2, DYSF, KCNJ16, ARMCX2, GPR65, BEX4, NHS, SLC25A36, GLRX, EFEMP1, PLAAT4, ANXA3, ADIPOQ, CNIH3, TGFBR2, SLC31A2,
PHIP, CITED2, PAK1IP1, GYG1, ZC3H15, MAOA, LPAR6, GDF15, WARS1, AZU1, RNF5, MOSPD1, IFT57, MICA, FOXC1, NFIL3, KRT14, SCFD1, GBE1, EVI5, AFP, PRAME, TLR2, BTG1, NUDT4,
USP15, ZNF277, ATP6V1A, CD3D, KRAS, CD4, WDR26, PIK3IP1, IGSF1, APOBEC3B, TRIM13, AMDHD2, MGAM, CDK14, LTF, NMD3, C1orf54, CNIH4, PDP1, SLC7A7, BBOX1, TFPI, RWDD2B, BCL2A1, IFI27

Gene list: NR0B1
nuclear receptor subfamily 0, group B, member 1. This gene encodes a protein that contains a DNA-binding domain. The encoded protein acts as a dominant-negative regulator of transcription which is mediated by the retinoic acid receptor. This protein also functions as an anti-testis gene by acting antagonistically to Sry. Mutations in this gene result in both X-linked congenital adrenal hypoplasia and hypogonadotropic hypogonadism. [provided by RefSeq, Jul 2008] (NCBI Entrez Gene Database, 190)
Link: https://ncbi.nlm.nih.gov/gene/190
